Organism: Homo sapiens
Source: Enrichr library L1000 Kinase and GPCR Perturbations
Set type: genes differentially expressed after knockdown, knockout, mutation or overexpression of the named gene
Resource: https://clue.io/

Up-regulated or higher (300):
ABL1, ACSBG1, ADAR, ADGRE5, ADTRP, ANKH, AOC2, APC, APOL6, ARHGEF15, ARID4B, ARMCX5, ASIC3, ATF6B, ATP11A, ATP1A3, BAHCC1, BAMBI, BFSP1, BMP3, BNIP2, BRAF, CAMKK2, CASP2, CASP5,
CATSPERB, CBLB, CC2D2B, CCDC30, CCDC40, CCDC51, CCKAR, CD5, CDH17, CDK5RAP1, CDKN1A, CDO1, CDON, CDS1, CEACAM1, CELA2A, CEP97, CETN1, CFAP298, CHP2, CHRNB1, CHRND, CIB2, CKB, CNOT2,
CNOT6, COQ8A, COQ8B, COX15, CPA4, CREB5, CREBZF, CSNK1D, CTAGE9, CTRL, CYP39A1, DAGLA, DBT, DCAKD, DDIT4, DDO, DDR1, DHX57, DMWD, DNAAF2, DNAJC1, DTX2P1-UPK3BP1-PMS2P11, DYM, DYRK1B, DYRK3,
EAPP, EBLN2, ECD, EMSY, EPB41L4A-DT, EPN2, EPN3, ESRRG, EXPH5, FAF2, FAM120C, FAM193A, FAM215A, FDFT1, FOXD3, FOXJ2, FOXO3, FST, FUT3, FXYD7, G6PC2, GJB4, GPNMB, GPRC5D, GRAMD4,
H2BC7, H4C6, HCG4B, HMGN5, HOXA2, HOXA5, HOXC11, HRH4, HYAL1, ID3, IFNA10, IFNA21, IP6K2, JPH2, KAZALD1, KAZN, KCNK12, KCNMB3, KDM5A, KHDC4, KIF5A, KPNA2, KRTAP4-7, KRTAP5-9, L3MBTL1,
LAMA4, LDAH, LGALS9, LHX3, LOC729164, LONRF3, LPCAT1, LRP3, LUZP4, LZTS1, MAMLD1, MAPK13, MAPK9, MAST3, MC5R, MCF2L, MED12, MFN1, MGC2889, MISP, MKLN1, MLXIP, MORF4L1, MRPL41, MSC,
MSRB1, MTNR1A, MVP, MYEF2, MYLK3, MYO1A, MYO1C, MYOC, NADSYN1, NAP1L1, NCOA3, NDRG3, NDST1, NDUFA10, NEURL1, NFKB1, NLRP1, NOCT, NOD1, NOS1AP, NPAS2, NPIPB3, NUDT13, OAS1, OAZ3,
OLR1, OR12D2, OR7C2, OR7E19P, PACC1, PARVB, PCDH11Y, PCDHA10, PCDHGA8, PDCD6, PDGFA, PDS5A, PIP4K2A, PLA2R1, PLEKHB1, POLH, POLR3B, POU2F2, PPCDC, PPFIA2, PPIL2, PRDM13, PRIM2, PRKAG2, PRX,
PSMA6, PSMD13, PTPRN2, PTPRR, PTTG1IP, QSER1, QTGAL, RALGDS, RAP1GAP, RBBP5, RBM26, RBM4, RECQL, REG1CP, RELA, RFX1, RHEB, RIPOR1, RPA4, RPL17, RPLP2, RPS2, RPUSD2, RRN3, RRN3P1,
RXFP3, RYR2, SACM1L, SBNO1, SCN1A, SETD6, SHQ1, SIRPA, SKA1, SLC18A1, SLC22A11, SLC6A7, SLC7A11, SLC7A4, SMO, SMR3A, SMYD2, SNAP25, SP110, SP2, SPAG5, SPCS1, SPINT1, SPP1, SPTBN1,
SRD5A3, SRGAP3, SRPK2, SSBP2, STAM2, STMN2, SYT12, TAF6L, TARS1, TARS2, TAS2R7, TAS2R9, TBC1D8B, TBX2, TCF20, TMBIM6, TMEM164, TMEM165, TMEM258, TMEM8B, TMF1, TNKS2, TNNI2, TNPO3, TPSG1,
TRIM52, TUB, UBE2D2, ULBP1, UNC5C, USB1, USP5, UTY, WDR45B, WDR48, WIPF2, YY1AP1, ZIC4, ZKSCAN5, ZNF14, ZNF208, ZNF334, ZNF446, ZNF468, ZNF480, ZNF549, ZNF550, ZNF665, ZNF84, ZSCAN5A

Down-regulated or lower (300):
ABCB8, ACAT2, ACTR2, ADAM22, ADAM3A, ADAMTS12, ADAMTSL2, ADGRD2, ADH5, ADORA1, ADRA1A, AIPL1, ALDH9A1, ALKBH4, AMDHD2, AMOT, ANKLE2, ANXA2P1, AQP7, ARHGAP1, ARHGDIG, ARMC8, ASB4, ASF1A, ATAD2B,
ATP1B4, ATP6V0A2, ATP6V1D, AVP, BAD, BMP1, BPESC1, BRSK2, BTBD1, BTC, BTF3P11, C1orf35, CABP2, CACNA1G, CC2D1A, CCHCR1, CCNB2, CDK7, CDK8, CEP57, CIITA, CLCA3P, CLDN6, COMMD4, COPS2,
COX10, CPN2, CRADD, CRX, CRYBB2P1, CT55, CT62, CYFIP1, CYP2E1, CYP3A4, CYP3A43, CYSLTR2, DAD1, DLX4, DNAJC24, DNASE2, DNMT1, DOP1A, DTWD1, EMC6, ENOPH1, EPB41L4B, ERCC1, ERLIN1, EXOSC1,
EZH2, FAAH, FAM174C, FBXO41, FCRL2, FDPS, FGF23, FIRRM, FOLR2, FRMPD4, FUZ, FYCO1, FZR1, GARNL3, GEMIN2, GFI1, GLB1, GLOD4, GNAI3, GNAS, GNAT1, GNGT1, GNMT, GNPAT, GPR85,
GRIK3, GRM1, GSG1, GTF2E2, GYS2, GZMA, H4C1, HIC1, HOXD9, HPS1, HSPA8, IARS2, IFNW1, IGFBP4, IHH, IL12RB1, IL25, INSRR, IRF2BP1, ITGAE, JMJD6, JMJD7, JPH3, KCNH6, KCNJ5,
KLHDC10, KLHL22, KLK14, KLK15, KRIT1, KYAT3, LAIR1, LBR, LDHB, LGALS3BP, LHX5, LIN7B, LINC00474, LOC100093698, LOC100127886, LOC100507164, LRIT1, LRP10, LRP5, LRRC2, LTBP4, MAGEB3, MAN1A2, MAP2K7, MC3R,
MDFI, MECR, MED14, MIIP, MIR622, MLH1, MLST8, MMP14, MOGS, MRPL19, MRPL46, MRPS14, MSH3, MTF2, MTPAP, MTREX, MYBBP1A, MYDGF, N4BP2L2-IT2, NDST2, NEK3, NELFCD, NKX6-1, NME3, NMI,
NOL6, NOP56, NR2E3, NR2F6, NRP1, NSD1, NT5DC3, NUP54, NUP85, OCLM, OR10C1, OR2J2, OR7E24, P3H1, PARD6A, PARP6, PAX2, PBOV1, PCDHGB6, PCIF1, PCK2, PCSK6, PDC, PDE6C, PEX10,
PFDN1, PGAP6, PGP, PHF2, PHKA1, PIN1, PIN4, PKP1, PPP1R12B, PRKCB, PRR3, PSMD2, RAB40A, RAB40AL, RAD51B, RAP1A, RAX, REX1BD, RFC1, RNASEH2B, RND1, RNFT1, RNH1, ROBO4, ROCK2,
RPL4, RPS27, RPS3, RPS7, RPSA, RREB1, RRP12, RUFY3, SAP18, SARDH, SCNN1D, SEL1L, SEPHS1, SGF29, SGSM2, SH3YL1, SKIC3, SLC2A4, SLC35B1, SLC39A1, SMARCB1, SMC4, SNAPC2, SOX14, SOX30,
SPAG16, SPRYD7, SRPK3, SSR1, SSTR5, STAG1, STK16, STK39, STUB1, SULT1C2, SUPT3H, SYCP1, TAS2R13, TBC1D10B, TBC1D17, TECTA, TG, TGFB1, THADA, THAP3, THOP1, THUMPD1, TIMM13, TMEM156, TMEM209,
TNFRSF10B, TNP2, TRAM2, TRAPPC3, TRMT13, TSPAN4, TSPY1, UBE3B, UCN, UPK1A, USP27X, USP8, VAV2, VIPR2, VPS45, WAC, WASHC5, XCR1, ZBP1, ZFP2, ZFTRAF1, ZNF282, ZNF41, ZNF688, ZSCAN32

Gene list: SIK3 knockdown 96h PC3
